Organism: Homo sapiens
Source: Harmonizome dataset LINCS L1000 CMAP Chemical Perturbation Consensus Signatures
Set type: small molecule perturbation
Association: gene-small molecule associations by differential expression of gene following small molecule perturbation
Measurement: gene expression by L1000 assay

Increased expression (200):
COASY, HGD, SEC24B, SNX13, ARNT2, LCMT1, EIF2AK2, TM7SF2, MIOS, MARCO, STARD7, ATP6V0E1, USP11, APOH, ULBP1, ZNF862, NAPG, CTNS, LUC7L, SELENBP1, KLHL25, MS4A5, MDK, IKBKB, EFNB3,
PPP1R7, PLA1A, STUM, H2BC21, RAE1, MFAP3L, SLC6A16, ZMIZ2, PIR, ARHGAP45, GBP2, SCAMP3, NSD3, AP2A2, CSN1S1, MYO6, PSMD13, GLI3, TPP1, ZDHHC4, PTPRF, SQSTM1, HLA-DRB6, CYP2E1, C4BPA,
CALCOCO2, RNASE1, PHKG2, KIF5C, POLR2B, SGK2, ALG6, PRAF2, ATP6AP1, RNASEL, APMAP, SNRNP200, PPP2R5A, TATDN2, NAA11, GFOD3P, DLX5, SLC67A1, DCPS, CYB5R3, UGT8, NFATC2IP, SLC25A20, ARFGAP2, CLN3,
HDLBP, G6PD, TCIRG1, HP, RUBCN, PASK, ANKZF1, ITIH3, DDX24, CT55, AMBP, MICB, SRF, CELF1, FAT1, PSAP, SEPHS2, SKIC2, HS3ST1, RAP1GAP, IRX5, URGCP, PLA2G2A, TALDO1, IL1R1,
SAMM50, SYT13, MAN2B1, TTC39A, PLEKHB2, TRAK2, AEBP1, PSMD1, GGA2, ALOX5, AKT1, GAPDHS, IQCE, GCNT2, SLAMF1, USP1, TMEM9B, MEN1, TRIP12, CUL4B, SEMA4F, ZNF672, UBA1, NRDC, PAPSS1,
PYHIN1, ATOSB, GPNMB, GMPR, HTATIP2, FUS, CPT1A, ODC1, HDAC1, GAGE1, CHST3, FAM184A, CLASP2, VPS41, PRSS22, CBX1, LIG1, NXF2, ITGA10, RUFY1, CEP131, TTC3, TAX1BP1, PRSS21, NSF,
CGREF1, ZC2HC1C, CLSTN1, ASCC1, BRD9, CTC1, FUCA1, SERPINA3, GCNT3, CLK2, HBB, UBQLN2, SNX2, MLANA, DPF1, LRRC36, FOXA1, GRIK2, DHX29, HLA-DMA, ZBED5, SH3BGRL3, HPS5, CDC25B, H1-2,
MAP3K5, CD38, ACP2, AZGP1, VPS26A, ZNF606, FBXO7, MAPKAPK2, CFTR, RNMT, MPL, SYT17, CRYM, NONO, FUT2, ITIH2, FDFT1, TYK2, UCP2, FAM171A1, F3, SLC35A2, RBM10, NSUN5, CLDN4

Decreased expression (202):
AGL, LDB2, HGF, ATP5ME, NRIP2, KBTBD11, GNL3L, PGF, BBOX1, TIMM13, RGS5, ZMYM2, CTBP1, LSM7, RPL26, ATF1, ADGRE2, FAIM, FXN, REXO2, C10orf95, SNRPE, TZMP1, RNF128, TSC22D2,
LCP2, ZNF395, B9D1, FAM174C, SLC18A1, GPR22, CCND2, ENTPD1, PCGF3, YARS2, C1QBP, SLC22A13, TPI1, KCNA3, HK2, MRPL46, OR2H2, NDUFAF4, ACYP1, PTPRD, VIP, SNX7, MRPS22, FLT1, GRPEL1,
ADAMTSL3, UQCR11, DERA, SLC17A3, DYSF, P2RX1, VPS13A, SLC6A3, STRN3, RPS17, APRT, INTS13, NDUFB6, PSMD5, RHO, SCAI, LAS1L, PLCL1, CHST11, NOL11, CD28, KCNJ8, KCNJ15, ATF7, ATP11A,
EFCC1, RPP14, LILRA2, CHRM3, SDHD, VEZT, STARD8, IARS2, OLAH, RIPPLY3, LGI1, VENTX, LLPH, MRPL9, SYDE1, UBTD1, GABRA1, HTN3, ADGRB3, MRPL3, VDAC1, ESRRB, GKN1, PIN4, MRPL57,
WDR43, TXNDC15, FAM216A, NDUFB3, ACKR2, RASGRP2, CHRM5, UGGT2, C12orf43, KRAS, PTRH2, MINDY3, GPR20, ZNF706, STXBP2, PHAF1, SPRY4, SNRPA1, HTN1, NLRP3, CAPN6, MGAT4C, ATP5PD, SLC2A3, ETV3,
ARSF, TBCE, MYH15, ARHGEF38, ARHGDIB, ABCD2, AKT3, SLC22A11, NAALADL1, CZIB, QPCTL, PLSCR4, PRDM14, CEP43, NOC3L, IL1B, DDT, HOXA4, CLPX, CDC42EP1, CUBN, HAO2, GABRG2, LARGE1, ADGRL2,
STARD13, CACTIN, ERGIC3, RABEPK, RAPGEF4, CNIH3, CA7, SLC25A37, APOBR, PFN1, PDCD5, RC3H2, EFEMP2, NPR3, COQ9, PFDN4, KAT6B, GNAQ, CDC42SE1, TOX, FGL2, NYX, SLC22A8, FUT8, PRUNE2,
NPHS2, UTF1, KIF16B, FANCL, ARFGEF2, DET1, MZB1, SPINK2, SVIL, LAMC1, ACADM, KCNJ2, ABHD17B, MRPS15, IGF2-AS, MED13, FLRT3, MRPS7, EMC8, GTF3A, HNRNPK, STK4, MLLT11, ATP5PO, SPRYD7,
CEP295, PGBD5

Set: BRD-K52037352
